Set: LJP006 SKBR3 24H-GSK-1059615-3.33
Species: Homo sapiens
Database: Enrichr library LINCS L1000 Chem Pert
Set type: genes differentially expressed after treatment with a drug or compound
Resource: https://clue.io/

Up-regulated or higher (130):
SAT1, ZNF217, PPBP, LBH, LXN, HBP1, LAMP2, NCK2, ANXA1, GRIA2, FBP1, ITGA3, ATP5MC2, ADRB2, PCMTD2, MLPH, SH3YL1, NBR1, STAG2, SLC2A10, ADAM10, CST1, CHAC1, CAPN2, DSG2,
AGR2, CANT1, SLC39A6, USP3, CDKN1C, SOX4, CDKN1A, NRIP1, MCOLN1, IFI27, ABCG1, HECA, MTSS1, EIF3D, TJP2, RPS6KA2, HTATIP2, CCNG2, MAGED2, MT1H, RIOK3, DAPK1, CCDC28A, NMI, MAFF,
IGBP1, BTG2, SECISBP2L, DDIT4, MXI1, MT1F, NR4A2, SORBS3, ALCAM, MARF1, TUT7, TNNT1, SLC35E2B, APOD, NOTCH2NLA, CTH, SHANK2, FOXO3, DNAJC12, CTDSP2, ABCA1, IFI16, IFITM1, CDK19, NTS,
EXPH5, EAPP, TMC5, FOXO4, MARCKS, FAM13A, H2BC5, SNHG32, SIDT2, AMIGO2, GRB7, GALNT6, ZNF277, TXNIP, WDR45, P2RX4, SNAP25, ELAPOR1, OBSL1, DCLK1, CD55, SPDEF, TCIM, HNMT, CYTH1,
CAMK2N1, NAV2, IER3, PDLIM5, NPIPB3, REEP5, SEZ6L2, RTN2, CRYBG1, SLC38A2, DEPTOR, CBLB, GOLGB1, RGS10, N4BP2L2, SYF2, CDKN1B, SYT1, VPS28, MGLL, CEACAM6, BASP1, CDIPT, GDF15, PTPN12,
SYNJ2, PHGDH, CPD, H2AC6, AGTR1

Down-regulated or lower (135):
- AKIRIN1 (akirin 1)
- AKR1B10 (aldo-keto reductase family 1 member B10)
- ATAD2 (ATPase family AAA domain containing 2)
- ATP6V0E2 (ATPase H+ transporting V0 subunit e2)
- BMP2 (bone morphogenetic protein 2)
- C1QBP (complement C1q binding protein)
- C1S (complement C1s)
- CALD1 (caldesmon 1)
- CCL19 (C-C motif chemokine ligand 19)
- CCL2 (C-C motif chemokine ligand 2)
- CCNA2 (cyclin A2)
- CCND2 (cyclin D2)
- CDC25A (cell division cycle 25A)
- CDK2AP1 (cyclin dependent kinase 2 associated protein 1)
- CENPU (centromere protein U)
- CHI3L1 (chitinase 3 like 1)
- CKB (creatine kinase B)
- CKLF (chemokine like factor)
- CKS2 (CDC28 protein kinase regulatory subunit 2)
- COL6A2 (collagen type VI alpha 2 chain)
- CSTA (cystatin A)
- CTPS1 (CTP synthase 1)
- CXCL10 (C-X-C motif chemokine ligand 10)
- CXCL13 (C-X-C motif chemokine ligand 13)
- CXCL9 (C-X-C motif chemokine ligand 9)
- CYCS (cytochrome c, somatic)
- CYP4B1 (cytochrome P450 family 4 subfamily B member 1)
- DCK (deoxycytidine kinase)
- DHCR24 (24-dehydrocholesterol reductase)
- DHCR7 (7-dehydrocholesterol reductase)
- DNM1L (dynamin 1L)
- DPT (dermatopontin)
- DTL (denticleless E3 ubiquitin protein ligase adapter)
- EBP (EBP cholestenol delta-isomerase)
- ELOVL6 (ELOVL fatty acid elongase 6)
- F12 (coagulation factor XII)
- FABP7 (fatty acid binding protein 7)
- FASN (fatty acid synthase)
- FGFR3 (fibroblast growth factor receptor 3)
- FRZB (frizzled related protein)
- GAL (galanin and GMAP prepropeptide)
- GINS2 (GINS complex subunit 2)
- GNAS (GNAS complex locus)
- GOT2 (glutamic-oxaloacetic transaminase 2)
- GPI (glucose-6-phosphate isomerase)
- GPR88 (G protein-coupled receptor 88)
- GRB14 (growth factor receptor bound protein 14)
- GZMK (granzyme K)
- H4C3 (H4 clustered histone 3)
- HACD3 (3-hydroxyacyl-CoA dehydratase 3)
- HIGD1A (HIG1 hypoxia inducible domain family member 1A)
- HLA-DQA1 (major histocompatibility complex, class II, DQ alpha 1)
- HLA-DQB1 (major histocompatibility complex, class II, DQ beta 1)
- HNRNPAB (heterogeneous nuclear ribonucleoprotein A/B)
- HSPH1 (heat shock protein family H (Hsp110) member 1)
- ICMT (isoprenylcysteine carboxyl methyltransferase)
- IFRD2 (interferon related developmental regulator 2)
- IGHD (immunoglobulin heavy constant delta)
- IGHM (immunoglobulin heavy constant mu)
- IGKC (immunoglobulin kappa constant)
- IGKV1-5 (immunoglobulin kappa variable 1-5)
- IGKV4-1 (immunoglobulin kappa variable 4-1)
- IGL (immunoglobulin lambda locus)
- IGLJ3 (immunoglobulin lambda joining 3)
- IGLL1 (immunoglobulin lambda like polypeptide 1)
- IGLL3P (immunoglobulin lambda like polypeptide 3, pseudogene)
- IGLV3-19 (immunoglobulin lambda variable 3-19)
- IL1RN (interleukin 1 receptor antagonist)
- JMJD6 (jumonji domain containing 6, arginine demethylase and lysine hydroxylase)
- KPNA3 (karyopherin subunit alpha 3)
- KRT13 (keratin 13)
- KRT15 (keratin 15)
- KRT5 (keratin 5)
- KRT6B (keratin 6B)
- LRP8 (LDL receptor related protein 8)
- LTB (lymphotoxin beta)
- LTF (lactotransferrin)
- LYZ (lysozyme)
- MALT1 (MALT1 paracaspase)
- MCM10 (minichromosome maintenance 10 replication initiation factor)
- MCM4 (minichromosome maintenance complex component 4)
- MLF1 (myeloid leukemia factor 1)
- MMP9 (matrix metallopeptidase 9)
- MRPL12 (mitochondrial ribosomal protein L12)
- MSMO1 (methylsterol monooxygenase 1)
- MTCH2 (mitochondrial carrier 2)
- MXRA7 (matrix remodeling associated 7)
- MYBL2 (MYB proto-oncogene like 2)
- MYCBP (MYC binding protein)
- NOLC1 (nucleolar and coiled-body phosphoprotein 1)
- NOP16 (NOP16 nucleolar protein)
- PARP2 (poly(ADP-ribose) polymerase 2)
- PCOLCE2 (procollagen C-endopeptidase enhancer 2)
- PFKP (phosphofructokinase, platelet)
- PGAM1 (phosphoglycerate mutase 1)
- PGC (progastricsin)
- PHB1 (prohibitin 1)
- PI3 (peptidase inhibitor 3)
- PLN (phospholamban)
- PNP (purine nucleoside phosphorylase)
- POLE2 (DNA polymerase epsilon 2, accessory subunit)
- POU2AF1 (POU class 2 homeobox associating factor 1)
- PPIC (peptidylprolyl isomerase C)
- PPIF (peptidylprolyl isomerase F)
- PTGDS (prostaglandin D2 synthase)
- RAB5IF (RAB5 interacting factor)
- RCAN2 (regulator of calcineurin 2)
- RCN2 (reticulocalbin 2)
- REEP1 (receptor accessory protein 1)
- RRM2 (ribonucleotide reductase regulatory subunit M2)
- SDC1 (syndecan 1)
- SDF2L1 (stromal cell derived factor 2 like 1)
- SLC25A15 (solute carrier family 25 member 15)
- SLC5A6 (solute carrier family 5 member 6)
- SORBS1 (sorbin and SH3 domain containing 1)
- SRM (spermidine synthase)
- SYNM (synemin)
- TCL1A (TCL1 family AKT coactivator A)
- TIMM8B (translocase of inner mitochondrial membrane 8 homolog B)
- TMEM147 (transmembrane protein 147)
- TMEM97 (transmembrane protein 97)
- TNFRSF12A (TNF receptor superfamily member 12A)
- TPI1 (triosephosphate isomerase 1)
- TPM1 (tropomyosin 1)
- TRAPPC3 (trafficking protein particle complex subunit 3)
- TRIP13 (thyroid hormone receptor interactor 13)
- TSPAN13 (tetraspanin 13)
- TUBA4A (tubulin alpha 4a)
- TUBG1 (tubulin gamma 1)
- TYMS (thymidylate synthetase)
- UBE2S (ubiquitin conjugating enzyme E2 S)
- WSB2 (WD repeat and SOCS box containing 2)
- YRDC (yrdC N6-threonylcarbamoyltransferase domain containing)
- ZMIZ1 (zinc finger MIZ-type containing 1)
- ZWINT (ZW10 interacting kinetochore protein)
